Organism: Homo sapiens
Source: Harmonizome dataset Carcinogenome Chemical Perturbation Carcinogenicity Signatures
Set type: small molecule perturbation
Association: gene-small molecule perturbation associations by differential expression of gene following small molecule perturbation
Measurement: gene expression by L1000 assay

Increased expression (1000):
HSPA1A, PTPN6, ABCC5, CDPF1, PPP1R13B, PTK2B, CXCR4, ABHD6, CPSF4, GHR, CDC45, NR1H2, GFOD1, ST3GAL5, TRIM13, SNX7, PSMB10, H2BC21, EDN1, TRAPPC6A, FBXL12, SOX2, MEST, IL1B, TENT4A,
NOTCH1, ARL4C, MSRA, CTSD, IFNAR1, UBE2L6, GNAI1, PSME3IP1, FCHO1, ITFG1, ATP11B, CYCS, LCN2, TSC22D3, NMU, RAI14, BUB1B, GSTZ1, FUT1, CCL2, P4HA2, NFKBIE, BAMBI, NOL3, MCOLN1,
PIK3CA, UNC13A, DNMT3A, SH3BP5, PRKX, ICAM5, LSR, SOCS2, SBDS, TIAM1, HSPB1, TREM1, ZFP36, SYNGAP1, FAABTP, PRR15L, KCNK1, TSEN2, SGCB, GPC1, TLR3, TGFB3, CALM3, H2BC12, AP3M2,
CIAO3, PPIE, PTCD2, PLP2, PLCH2, LGMN, FAM246A, CDH22, GADD45A, TCEA2, PTGS2, MLLT11, LOXL1, ADGRG1, PRCP, SMIM40, MMP24OS, DMTF1, FAIM, TERT, TBXA2R, DECR1, HLX, PTPRC, SH3D19,
PHAF1, PRTN3, KNTC1, IGFBP3, SCRN3, DYRK3, PGAP4, CCRL2, STIMATE, ADGRF1, ZNF816, CD9, CD200R1, LYN, ZNF154, EPHA3, KHDC4, FGF23, YPEL5, COL11A1, TAGLN3, TIMP2, HPSE, PPARG, INPP1,
PLA2G4A, SPIN2A, KCNJ5, GPR87, GNAT2, DBF4B, ECM1, PLGLB2, SCD5, UCP1, PALM, GBA3, KDM8, SLC18A3, FGFR2, PROP1, SYNPO, HSPA1B, DCC, C5AR2, TUBA8, UBQLN2, LMAN1L, EXD3, SPTBN2,
FLT4, PCDH17, PROZ, RNLS, TESK1, KIF26B, TRHDE, POLH, RTL8A, STEEP1, FOS, PTPRK, CAPN1, PPARD, GJB5, KIR3DL1, RNF170, DCUN1D2, TRIM46, IQGAP1, IPO13, TMEM212, CYB561, CKMT1A, TSPAN12,
EMC10, GPR162, IL7R, KIR3DL2, DFFA, KLK10, H2BC6, CAMK1D, ANXA1, ISYNA1, EYA1, SLC28A1, NVL, SRD5A2, ACKR3, TBX6, CYP4B1, PCSK2, CHST4, MMRN2, HOXD3, ALAS1, PCK1, CPNE7, NMRK1,
LIN7B, FAM234B, GMFG, MN1, ADRA2B, CLEC5A, SQOR, PRKCI, BZW2, DEFA4, CYP2C8, NHERF2, MC5R, GPR18, BRINP1, CACNG3, SLC6A3, PRH1-TAS2R14, TLR4, PTGIR, ERC2, AOC1, CLDN14, PRSS16, PAX1,
CRMP1, STK10, GPRC5D, MAGEC1, TBX5, CD52, EFR3B, CYP2A6, VSX1, KCNJ2, FABP6, EML3, CEBPD, GPR50, NEUROG3, ZNF362, KCNA10, DGKA, TNFRSF25, SPAG8, TBX1, GNAT1, CEP152, RFX3, SLCO3A1,
MOK, SUPV3L1, JCAD, CIAO2B, ADAMTSL2, AMELY, RCBTB2, KIAA0408, FCN2, CCDC25, WRNIP1, NTN3, PAX7, SEPTIN5, GEMIN8, H2AC19, ACKR5, TAF1C, ZNF155, HSPB3, CSNK1E, AJAP1, SCN4A, FSHB, ATF3,
H1-5, WNT6, HSFX2, CD5L, BHMT, PMAIP1, HUNK, IFT54, C3AR1, CASS4, H1-2, NCF2, FCRLB, ZNF257, POM121L2, PHF13, LRPAP1, GABRE, DUSP28, KLHL1, GSTA1, UFD1, C2CD2L, ZBTB3, NT5E,
TES, H2BC9, SYNDIG1, TFAP2A, MXI1, HTR1E, SLC15A3, GNL1, RIPK4, B3GALT2, KCNJ14, VN1R1, ST7L, KANK3, LPCAT4, TRAP1, ARMCX5-GPRASP2, SULF1, RAC2, NEU2, MEFV, RAB11FIP2, S1PR2, FEZF2, COL4A1,
PARP6, TMEM74B, CYSLTR1, SLC16A8, CD83, CCDC198, MAPK11, ZFR2, HABP2, FSCN2, CA7, VRTN, ADIRF, LY6G6C, RNF44, ITGA1, FZD1, SLC52A1, B4GALNT1, THAP10, SGPP2, TBC1D17, LRRTM2, ZNF467, SHB,
SAMD14, NHLH1, FSTL4, EPS8L1, SLC4A8, CORT, ZNF749, IFT38, TRHR, SDK2, TBPL1, C5AR1, NPDC1, EFCAB14, ZKSCAN4, TEX13A, MBTD1, TCEANC2, PLEKHG5, DGKB, IGFBP5, SPTLC3, CLEC4M, GALR2, MKRN3,
EPB41L5, ODAD2, PRDM14, GHRH, QTMAN, CHRNG, RBM41, CHAC1, ANGPTL3, ZMAT4, ZNF514, CCNA1, CDC42EP3, MYLIP, KCNA4, ARHGAP8, PRKCE, CRHBP, ARHGEF9, NXPH4, FAT4, CYP26A1, ABHD4, MAGI2, CACNB3,
DDR1, MMP9, TMEM40, IL3, MYCN, CHRNE, PARL, IKBKE, GCNT4, MAMLD1, ZNF835, CLIC5, MSR1, GPR137B, SNCG, TMEM35A, PDE9A, GABRA3, COLEC10, KRT3, SLC34A1, RAB31, GINS4, CYP4A11, APOBEC3F,
SLC17A4, NPTX2, CACNA1S, RGCC, IGSF3, ATP10B, CYP3A5, GPR65, SPATA6L, RBPJL, IFNA6, FIS1, GALNS, SOX18, ZNF75D, SDHA, GJA5, RAB40A, PRAMEF10, OR10H3, ULBP1, KCNAB1, ZNF224, RAB6B, KCNMB4,
PTMS, WASHC5, PLPPR4, CAB39L, PRRG4, NFATC4, AZU1, HTR5A, HLA-DRA, AIFM2, MATK, CIRSR, GBX2, PEDS1, HAO1, ZBED8, SLC4A5, DUOX1, ADH1A, TMEM143, CNTNAP3B, RTN2, CRYBG2, ECHDC3, FPR3,
LIFR, CNTN5, SSBP2, MOCS1, PLPPR3, PODNL1, KCNB2, ELMO3, IER5, KCNQ4, H2BC14, GJA8, KIR2DL5A, SLC22A17, LRRC49, SEMA3E, GDI1, IKZF2, C8A, NRDE2, DOC2A, PLXNA3, SRI, GNG3, SLC26A1,
CNPY4, MPO, WFDC1, GRIK4, ZNF528, ZNF701, AKT3, ASIC3, XRCC2, ZDHHC11B, ELAC1, ABCG4, LILRB5, IKBKB, ARC, HDHD5, RAMP2, USP53, CNGB3, EDN2, MYO1F, LOC122526780, KCNB1, CELSR1, IFT22,
CLCA4, GPATCH2L, ADRA1A, HTRA1, KCNK5, GPR85, N4BP3, FAM153A, HCN4, IL5, ZNF552, IL10RB, ZNF440, CALHM2, HSD17B6, CAMKV, FABP2, SUSD4, NUCB1, LDAH, BICRA, SHC3, TAF13, TENM3, NIPSNAP3B,
TRO, NEUROD6, SARM1, MAGEH1, LDOC1, SEMA3D, TAAR5, B3GALT5, SYP, UGT1A10, SLC27A3, TNFRSF11A, PCDHGA1, GABRD, CDK3, NAB2, EMILIN2, LINC02854, ITGB7, DLX5, CNIH4, PCDHA3, TASL, ADH7, LOC102725023,
MORN1, MAP6D1, GRIN2B, CALCOCO1, SLC19A3, DNASE1L1, GPRASP1, HAO2, EMP1, NELL2, VGLL1, CEP41, ARHGAP9, GFOD2, ATP2B3, SPINT1, WNT8B, OXCT1, RFX1, ASIC1, SREK1IP1, DNAH7, CA4, IL5RA, RDH8,
SFRP5, CPM, DLK2, VEZT, SLC16A2, CCDC30, IVNS1ABP, ONECUT1, MMP19, DHODH, F8, GPR45, LRRK1, UTS2, SHISAL1, NGB, PDE1B, SPATA7, RGL4, DOCK3, VPS28, GADD45B, KCNS3, FGD2, DNAJC28,
UPB1, CYP2E1, POC1B-GALNT4, ANKRD49, GDF5, FSHR, CPLX3, ATG10, TRIB2, CYTIP, SCPEP1, NDUFB8, SNX13, TRPM6, TDRD12, NMUR1, CCDC144A, HTR3B, BRSK2, SIRT5, FLT1, CERK, PI4K2A, ZNF682, GAL3ST4,
OSER1, DCAF13, TENM1, SPI1, AP3B2, HOXB1, ZNF423, EXTL1, GNG13, CES1, ZDHHC13, TRIM62, ENPEP, GUCY2D, PHACTR1, CCDC28A, NEUROG2, NDUFA6, L2HGDH, GHITM, SMURF1, CCZ1B, CTNND1, CDK5R1, XRCC3,
METTL2A, CYP2A7, TP53I11, TSHB, RDH16, AANAT, SYNGR1, CACNA2D1, ANGPTL2, REL, STEAP1B, ZNF235, RUSC2, ZNF35, ADAM8, F11R, FLT3LG, TPSAB1, PTCRA, CEACAM8, ITSN1, VIM, APOBEC3G, ZBP1, HTR2C,
MYOZ3, MYH14, PFKM, SGCA, CDHR2, NHLH2, IMPG1, LRRC15, ZBED2, GYS2, DLX4, CEMP1, ITGA5, SORCS3, GPR183, TEP1, OS9, TGFA, DIPK2B, COQ8B, TAS2R4, FCGR2B, CES3, UNC5B, FMNL1,
LY6H, COXFA4, ADRA2C, CHP2, SYT13, SDC4, LPAR3, ZNF492, ALX4, TDRD3, H2BC5, PLEKHA1, CD53, H2BC15, ELANE, SLC38A4, TRAPPC14, GNG11, CEBPE, THBS3, PDZD7, NRXN3, PCLO, SYNJ2BP, ZNF135,
CYP2W1, ULBP2, C2CD2, HOXD13, BCO1, TNFRSF13B, GDAP2, KDM5C, INSL5, RPS6KA6, PCDHB8, ALOX15B, SIGLEC6, FFAR3, ERCC5, PAQR5, KLF11, PTPN14, TAS2R10, CCKAR, EPX, LPA, GUCA2B, MYBPC3, PRR3,
GPR12, RYR2, PCDHA2, EXOC6B, RPGRIP1L, ADGRD2, MYCL, HROB, GJD2, ELMO1, GPR32, IFT70A, SH3GL3, ADD3, NEB, CYP1A2, KIAA1614, ARL15, IMPG2, SLC22A13, NDST3, RRAD, CSF1, DTX3, NEUROG1,
RUFY1, THRA, ITGAE, NPHP1, MMP2, NOPCHAP1, PCDH12, EVL, GABRG3, PHYHIP, KIF25, DOT1L, TOMM34, SLC9A3, MSI1, PTPRS, GEMIN7, ALK, CRYZL1, TOR1A, COQ9, SEMA7A, CACNA1C, BDKRB1, PSG11,
PRKACG, CASP10, RIC3, MYH15, KDR, CRYBB1, COPZ2, ANKRD6, KLRF1, ZNF500, FRK, SLC22A14, TMSB10, ZNF74, RIMBP2, JAG2, KDM6B, MMP24, TNNT3, HERC6, PLAUR, ZC4H2, VENTX, KLHDC10, ZNF548,
H2BC3, H1-1, ZNF12, MPC2, MUC3B, PCDHGA11, SAMSN1, CLXN, SPINT4, MYH7B, DGKI, KMO, PAX4, ANXA8L1, BLNK, CD1D, CCL3L3, BAHD1, EMCN, UST, STAB2, MASP1, LBX1, ROBO3, ADAM2,
GMIP, DAGLA, LGI2, ZBTB43, ARID3B, DMPK, OCM2, DPYSL3, IKZF1, FKBP6, IDS, REM1, OLR1, CLCN1, FAM204A, DCAF4, CCDC57, STARD8, CYP39A1, GRM8, ARB2A, SIRT4, PTGER4, DNAJB5, KIAA0319,
ZNF778, LRAT, FBXW10B, ZNF26, NDUFB5, RGS16, PARVB, TYROBP, RNF13, ARHGAP25, POU3F4, AVIL, GLP1R, B3GNT4, PRDM9, UPF3B, CYP2B6, ATP2C2, HBP1, PGAP1, BRS3, PRKAG2, ADRA1D, SLC5A4, PRND,
THSD4, PPFIA3, KCNJ4, ZNF3, AQP7, DUSP11, SCN8A, FETUB, PLG, ZNF623, GPR27, ZIC3, DOCK10, PON1, XPNPEP3, SLC2A4, RBFOX2, CCL14, CES2, HRK, PRDM12, RAB13, NABP1, ABLIM3, ADGRL4,
PERP, SLC1A7, HOXC5, DPYS, OTUD7B, NEUROD1, OR7C1, RIMS1, RASA4, ADH1B, ARHGAP28, P4HTM, APOBR, KLRB1, E2F1, CATSPERH, SIRPA, ZNF813, ZIM3, TRPV6, DSCC1, NMBR, AGAP2, CHRM2, ZNF79,
IL12B, MCCC1, KIR2DS2, FMNL3, JUN, ZNF654, APCS, TCN2, TSHZ2, CGB8, PLAAT1, RANBP17, ACVR2A, STX2, OR3A3, TAS2R8, HRH3, PKD1, KATNIP, SMAD6, CELSR2, BCL11A, ESR2, CACNA1B, ST18

Decreased expression (632):
PUF60, TIMM9, MYC, PSMG1, LBR, CEBPA, AMDHD2, ARFIP2, SACM1L, PPP2R3C, PLK1, NUP85, CDC20, UBE3C, MRPL12, CCNA2, C2CD5, ABL1, NFKBIA, RPS4Y1, TCERG1, DNM1L, TRAPPC3, CASC3, CCDC86,
MRPS2, CNDP2, SUV39H1, DCK, PLEKHJ1, BLMH, MAP3K4, PYCR1, INTS3, TOP2A, ABCF3, BLVRA, KEAP1, TXLNA, TCTN1, HMGCS1, BMP4, ETFB, AKR7A2, GRWD1, CDC25B, GALE, SCAND1, CDK6, LDHD,
EPB41L2, ARPP19, PEG10, CASP3, ST6GALNAC2, EAPP, LYPLA1, DDX10, CDK7, SLC25A13, SPAG4, PIK3R4, CD320, C5, TM9SF3, KLHDC2, SRP54, PCM1, SUZ12, GLOD4, SCAF8, ASCC3, PCYT2, LASP1, ZDHHC6,
IFRD2, IBTK, CYTH1, GDF15, THAP11, BST2, CLTC, BCL7B, TLE1, SLC7A5, CAPN7, USP22, YTHDF1, LPGAT1, ENOPH1, MAPK1IP1L, KIF14, RPS6KC1, NR2F6, UGDH, CHIC2, SOAT2, TATDN2, GABPB1, TMEM11,
ABCE1, CARMIL1, GMPPB, AARS1, GMDS, MYO5C, ETNK1, ANKRD17, RRAGA, VAPA, DDX3Y, BIRC2, HMGA2, ZBTB35, PMM2, YME1L1, IGF2BP2, SLC39A4, FRAT2, ELAVL1, ASPSCR1, PIP4K2B, SLC25A46, RBM14-RBM4, USP1,
HEATR1, MRPS7, CHI3L2, GNAS, PRUNE1, R3HCC1, ZNF146, LPP, CENPA, GALK1, WTAP, TASOR2, KLHL21, KIF2C, CTR9, DUS1L, ASF1B, MVP, NPR2, NCK1, AKR7A3, SAC3D1, PRMT3, JPT1, HNRNPF,
PRPSAP1, PUM2, RPP38, IPO7, WDR82, ATAD2, ZW10, NCK2, TUBG1, NELFB, CLTA, ACTR10, TRPC4AP, ILK, BNIP3, GTPBP6, IDI1, RAB5A, IDE, CDKN3, DHX29, AATF, G3BP1, MYLK, IMPDH2,
STUB1, SLC35F2, COPB1, TIMM13, CLPX, TBC1D3G, PPP1CA, NPLOC4, PPP4R1, CDK2AP2, YTHDF2, TLCD3A, TACC3, ZNF207, COASY, PMPCA, PRPF19, INTS13, KPNA2, GTF2A2, NFIL3, PEBP1, DNAAF2, RBBP4, NRIP1,
HDAC1, ATP1B1, TOP2B, SOX4, ERBB2, MRPL18, DAG1, YARS1, SCRIB, DEK, MARCKSL1, ADO, CCNB2, CHERP, RPL36AL, EMC9, MED24, TMEM135, TMEM97, TXNRD1, CCT4, JMJD6, ARF6, USP8, RRP1B,
PDCD6IP, PHF10, SLC25A10, NUP98, TCP1, FAT1, KDM1A, DSG2, CHKA, PIP4K2A, CHPT1, RFC2, DLGAP5, SRSF2, CDC123, GGNBP2, TTC27, FOXK2, RNF167, CCNF, XPO1, EMC8, SNX17, DHRS7, POLR2I,
IP6K1, EMC6, TRAPPC4, UTP6, HAPSTR1, EXOSC9, EEIG1, SCFD1, SPHK1, ACOT9, WDR1, PPP2R2A, MTHFD2, DAZAP1, ELF2, NUP54, AACS, GEMIN2, WDR43, CSTF3, PLIN3, SNX5, POLR3E, HNRNPR, MZT2B,
SRSF3, IGF2R, PEX10, HNRNPA2B1, GPC3, GMPPA, PREB, LANCL2, TFB1M, PSMC6, MKRN2, GPKOW, MAPK6, MICALL1, PUM1, TBP, ODAM, VPS51, MSX1, TRIM28, SRMS, NUP43, ZBED1, SYPL1, ELOVL2,
TBC1D4, LOC128031832, RAB4A, ZMIZ1, RSAD1, SEC61A1, POLE2, MRPS16, ZNF518A, SPTSSA, EBNA1BP2, ETV4, WDR6, ZNF106, TRAK2, CDCA3, HNRNPM, LRRC47, CDKN2A, DCPS, DDX54, SEC16A, SIAH2, NGLY1, PSRC1,
MPZL1, AGMAT, PPP1R14B, F3, NLE1, NPC1, LRBA, MSL1, ZNHIT6, MEN1, SLC25A6, MARCHF7, CST3, FBXO11, NUP133, PPP1R8, MRPS35, RTRAF, TMEM185B, RBM6, UTP3, UCK2, LYSET, RNF220, CCT7,
SBNO1, KIN, SRC, CEMIP2, LSM2, TMEM147, MACF1, GLRB, PRPF39, NUDC, NAP1L4, FAAP100, VGLL4, SLC35A1, UBE2S, U2SURP, PDCD2, CWC25, NLRP2B, SLC2A8, SEC23A, SIX1, SEC13, LRRC20, RCC1L,
WDR12, BCLAF1, ECI2, SDHAF1, AP1AR, FDFT1, BAZ1A, MRPL17, PSMG2, RNMT, RRP12, HHEX, DHTKD1, GLRX5, RAB22A, NAA15, SMARCD2, SLC25A38, PDF, TESC, GEMIN4, MAT2A, AFG3L2, SMYD5, ZCCHC2,
BUD23, FN3KRP, TARBP1, TBC1D10C, SERBP1, MALT1, TMEM115, SMARCA5, RANGRF, KANSL1, AGPAT5, MAPK13, KDM3A, HDAC6, MAP2K3, DEXI, FBXO7, CH25H, PAGR1, EVA1B, LARP4B, SLC52A2, KAT5, MAP2K4, NOLC1,
NUBP2, ANXA7, AKAP8, SENP6, PRKAR1A, LTF, MBIP, FAF1, DBF4, GDI2, SPPL2A, CCT3, SUPT16H, APOA1, PEPD, PHB2, MGA, TRIM27, LRRC42, ZNF443, PRRC1, PCBP1, RGN, PRPF8, NANOS3,
SIRAL2, SLC1A4, CA8, SEPTIN9, ICAM3, TSPYL1, NPM3, ACOD1, STAMBP, DHRS2, SEPHS1, RTCB, GSPT1, MEMO1, PAQR6, SNAPC1, DEAF1, GRSF1, POLA1, EEF1E1, ASXL1, SMAD2, CKAP5, LTBR, NUDCD3,
HCFC2, CADPS2, PTGES3, EIF4A3, TUFM, SYNRG, UTP20, TRIM26, EIF3B, EIF1AY, MARCHF5, FAM222B, WAPL, MAEA, SULT1A2, EIF3CL, STAM, NARS1, PHLPP1, XPO7, QPRT, TRAPPC8, PTGDS, ALG6, POLDIP2,
SHCBP1, STX10, MYH10, MELK, SMPD4, MZT2A, ASRGL1, DHRS11, PSMD8, PTP4A2, S100B, GARRE1, PLP1, SFPQ, BTBD3, MRPL58, PFAS, ACTN1, RAP1GDS1, VCP, FAM168B, EPRS1, TEAD4, IGFBP1, RHOT1,
CTDNEP1, TXNL1, ZNF593, IMPA2, RAB7A, SMCHD1, SYNCRIP, RPS6KA3, OCEL1, TSPAN14, PRPS2, ARL6IP4, NUP153, CAPRIN1, SLC39A6, PCBD1, SEC24C, RNF138, PGM1, NEK4, PMP2, THADA, GPS1, FAM216A, UBP1,
PPP1CC, PMF1-BGLAP, MSH6, PBK, KRT7, RIOX2, NAV2, GCFC2, MGST2, WDR37, ACOX3, TUSC2, CNNM3, KDM5D, LEFTY2, CYP24A1, ANKRD10, HDAC2, AXIN1, UTRN, PCK2, TSEN34, ASF1A, GAR1, TBCB,
SYMPK, STMN1, SEMA3B, NISCH, PHC2, AP2B1, CHUK, TCIM, PLEKHB1, CAPZB, GCAT, SLK, LARS2, GCLM, IQGAP2, RPRD1A, BZW1, CPVL, DHX30, PTBP1, GCSH, SNRNP25, C1S, EIF4E, GLRX,
TJP2, PAIP1, TOLLIP, IDH1, BATF3, PYGL, CPNE3, HNRNPD, APPL1, LAMTOR3, SS18L2, PIK3C2A, TFB2M, EIF4H, SSUH2, ROCK2, AGR2, SAP30BP, SEC23IP, UBE2E1, DOLK, MRPL23, GK, AUH, PPM1G,
MOGAT2, SETD5, NOL7, MRTO4, MFHAS1, ZMYM4, STOML2

Gene list: CRCGN011_HEPG2_24H:C21
mitoxantrone 5.0 um perturbation at 24 h in HEPG2 (Carcinogenome)
